Gene list: Artemisinin-2000 mg/kg in CMC-Rat-Liver-5d
Species: Rattus norvegicus
Database: Enrichr library DrugMatrix
Set type: genes differentially expressed in rat or human cells and tissues after a compound
Resource: https://ntp.niehs.nih.gov/drugmatrix/

Up-regulated or higher (303):
Dlat, Ndufa5, Orm1, Kdelr2, Hmgcs1, Glyatl2, Cltc, Rps8, Chmp5, Psme2, Cmpk1, RGD1564906, Acox1, Decr1, Idi1, Pigr, Bckdhb, Acsl4, Haao, Psma5, Cpeb4, Rbis, Hnrnpk, Sdcbp, Stard7,
Cidea, Sptbn1, Creg1, Mrps30, Psme1, Ugdh, LOC302085, Ncln, G0s2, Rbbp7, Sod2, Atp5f1c, Shfl, Ephx1, Ppp4r3a, Prkci, Usp18, Nherf1, Hpn, Tgoln2, Rab5if, Mif, Plin3, Emc3, Ptcd3,
Cycs, Prdx1, C2, Rnf139, Sult1e1, Btf3, Cdipt, Hspe1, Rad23b, Pon1, Cyp2c22, Auh, Trappc13, Akr7a3, Ssr2, Selenbp1, Cyp2c6, Cyp3a23-3a1, Abcc2, Bsg, Cmbl, Srsf11, Osbpl9, Sec23b, Shmt2,
Gda, Cxcl9, Rpsa, Nipsnap1, Immt, Hmox1, Gsr, Ankrd13c, Rpl6, Tmem97, Pgrmc1, Mvd, RGD1565157, Rps3a, Zfp36l1, Ugp2, Stbd1, Ugt2b15, Apoa2, Cdv3l1, Junb, Tmed7, Ppp1cb, Gstt3, Tcea3,
P4hb, Il1rap, Vmp1, Oas1k, Lamtor2, Abcb11, Tspan12, Ndel1, Nme2, Ces1e, G3bp2, Pex5, Stt3b, Akr1c14, Vdac3, Abcb6, Exosc5, Gpnmb, Txn1, Cyb5a, Nedd4, Gstm1, Gsta3, Rpl39, Tsen34, Zfp36,
Nqo1, Itpa, Pnpt1, Fads1, UGT1A6, Kgd4, Msmo1, Pdia3, Uqcrc2, LOC120102456, Maob, Slc27a2, Aox1, Dnaja2, LOC120101643, Timm13, Pitrm1, Pcbp1, Nnt, Ak3, Ptgr1, Irak1, Manba, Rab11a, Gstp1,
Selenop, Pacc1, Ssr1, Tfrc, Ubl3, Hnrnpm, Kank1, Adh1c, HSD3B, Stradb, Slc22a18, Adss2, Gclc, Gdi2, Enc1, Ybx3, Rpl23, Hprt1, Rps20, Rexo2, CES5, Mcrip2, Srsf5, Sc5d, Mtpn,
Gclm, Pbld1, Tmed9, Gsta2, Mrps33, Akr1d1, Gadd45a, Ftcd, Timcc, Nomo1, Tbce, Tm9sf2, Tent2, Ctsc, HIAT1, Akr1a1, Srm, RGD1561181, Lgals8, Ddc, Zc3h15-ps3, Copa, Wdr13, Pcca, Rack1,
Diaph1, Clu, Usp14, Selenof, Erlin1, Tcp1, Rreb1, Pnrc1, Cyp51, Rpl10, Nipsnap3a, Mdh2, Gstt1, Fem1b, Ppm1a, Rps10, Furin, Atf3, Tmem205, Serp1, Cdh1, Acaa2, Myh9, Dhtkd1, Enpp3,
Gc, Atp6ap2, Jun, Mfn2, Inmt, Usp33, Cbs, Mbl1, Nudt7, Mal2, Hrg, Tmem150a, Ufsp2, Slc22a1, Ahcy, Me1, Mgst1, Sec11a, Ppp1r3c, Vegfa, Psma4, Hspb8, Tmem183a, Atp5mc1, Gamt,
C1qbp, Esd, Apoa1, Serpina10, Eif2s1, Tmt1a, Bcap31, Cd14, Rps17, Psma1, Gars1, Cdh17, Cept1, Ninj1, Hadh, Hmgcr, Rnf128, Xylb, Psmb7, Aadac, Havcr1, Tgm2, Stard10, Pgam1, Fmo5,
Abcc3, Pef1, Lyplal1, Tmed2, Fth1, Rps19, Chchd3, Nfe2l2, Churc1, Tsku, Acaa1b, Atp5mc3, Slc40a1, Reep6, Bkgd, Osgin1, Btg2, Lrp11, Ebpl, Npm1, Rdh16, Tm4sf4, Rpl12, Cyp3a18, Tubb4b,
Rps6, Ola1

Down-regulated or lower (297):
A2m, Abcc6, Abhd2, Acadl, Acsl1, Acta2, Adhfe1, Adi1, Adipor2, Adora3, Adtrp, Agt, Aif1, Akap4, Alas2, Alb, Aldh6a1, Amacr, Amfr, Anapc11, Ang, Apoc1, Apoe, Asgr1, Aspg,
Atp1b1, Atp2b1, Avpr1a, Azgp1, Baat, Bach1, Banf1, C18h18orf32, C1qa, C1qb, C1qc, C3, C4bpa, C4bpb, C9, C9h2orf69, Ca3, Capn15, Cavin3, Ccl6, Cd1d1, Cd302, Cd74, Cdc42, Cdc50a,
Cdo1, Ces1c, Cfap20, Cfi, Cideb, Cisd3, Clcn1, Clec4f, Cnot2, Col4a1, Cops9, Copz1, Cox5a, Cox7a2l, Cox7b, Cpq, Cpt1a, Creld2, Crem, Crot, Csrp1, Cstb, Ctsl, Ctss, Cxcl12,
Cyp1a2, Cyp2a2, Cyp2c11, Cyp2e1, Cyp4f6, Dcxr, Depp1, Dexi, Dgat2, Dnajc3, Dnase1l3, Dnpep, Dpys, Dram2, Dusp2, Ebp, Echs1, Eef1b2, Egfr, Ehhadh, Eif5, Enpp2, Erp29, Etfb, Ethe1,
F10, F5, Faap24, Fabp1, Fabp7, Fads2, Fasn, Fbp1, Fcgrt, Fcna, Fetub, Fgb, Fmo1, Fmo3, Gbe1, Gck, Gckr, Ghdc, Gjb1, Glul, Gnb1, Gnmt, Grhpr, Grn, H1f0,
Hacl1, Hal, Hao2, Hmga2, Hp, Hsd17b6, Hspa5, Hspa8, Ibsp, Igfbp3, Insig2, Ip6k1, Isca2, Itih3, Itih4, Jchain, Kat2b, Khk, Klf9, Kynu, Lamp1, Laptm4b, Lcat, Ldha, Ldhal1,
Lias, Lipc, Lman1, Ltbp4, Macrod1, Mag, Manf, Map2k5, Mat1a, Mfsd2a, Mgat3, Mgat4b, Mpc1, Mpnd, Mrps23, Mrps5, Msrb1, Mtarc1, Mtarc2, Mtch2, Napa, Ndufb7, Ndufb8, Ndufs7, Nit2,
Nlgn2, Npc2, Nptxr, Nrep, Ntmt1, Nudt4, Nupr1, Otc, Pah, Papss2, Pccb, Pck1, Pdia5, Pemt, Perp, Pfkfb1, Pgap6, Pgk1, Pitpnb, Pkdcc, Pklr, Plac8, Plg, Plpp3, Pmvk,
Pc, Polg2, Polr2i, Popdc2, Ppdpf, Prdx4, Proc, Prodh1, Prodh2, Prph, Psenen, Psma6, Psmb4, Pts, Pttg1ip, Puf60, Pxmp2, Rab17, Ranbp9, Rarres2, Rbp1, Rcl1, RGD1563521, RGD1565889, Rnase4,
Rpl29, Rpl32, Rps11, RT1-Da, Sar1b, Sat2, Scp2, Sdc2, Sdhb, Sds, Serpina11, Serpina3c, Serpina3m, Serpina3n, Serpind1, Serping1, Sert1, Slc10a1, Slc22a7, Slc25a10, Slc34a2, Slc37a4, Slc6a12, Slc7a9, Slco2b1,
Slpi, Smad5, Smim14, Snw1, Sod1, Sparc, Spp2, Srd5a1, Srrm2, Stac3, Stmn1, Sult1a1, SULT1C1, Sult2a1, Sumo3, Swi5, Tacr1, Tagln2, Taldo1, Tbca, Timm23, Tmbim6, Tmem11, Tmem176a, Tmem256,
Tsc22d1, Tst, Ttn, Txnip, Tyrobp, Ube2b, Ube2z, Ubl4a, Upb1, Uqcrh, Urah, Usp38, Vkorc1, Vps51, Vtn, Wbp1l, Wdr1, Wfdc2, Ybx1, Yipf1, Ypel3, Zfp354a
